GSE128076 2 V 0 DOXYCYCLINE HUMAN
Homo sapiens, Enrichr library RummaGEO DrugPerturbations 2025

Study: GSE128076
Set type: genes differentially expressed after treatment with a drug or compound
Resource: https://rummageo.com/

Up-regulated or higher (401):
CHMP2A, CATSPER2, GRIK3, SUPT20H, WDR70, ARHGEF18, DKK1, ZNF180, ZNF717, FBXL12, ANKRD37, UPF3A, ZNF324, SLC25A46, FKRP, DNAH1, KCNC3, MC1R, POLG2, ZNF677, SAXO2, UTP14C, TECTA, NAGK, ZNF175,
ZNF880, PCDHA10, KCND2, PCDH10, DMPK, SPTY2D1, HRNR, ZNF586, ZNF701, ZNF808, SYMPK, ANKFY1, CDC16, SECISBP2, DNAJC3, CYLD, DDX52, SUGT1, NAXD, ARHGAP9, ZNF814, AVIL, SUCLA2, ZNF559, SLC2A11,
SMAD9, SPRYD7, PROZ, ZNF490, ZNF140, GLIPR1, TBC1D3L, FBXL3, EMILIN2, ZNF224, HSPBP1, ARGLU1, CHPF2, ZNF823, ID2, NAV2, TAGLN, PPFIA2, ZNF700, CYP7B1, IL18BP, RSRP1, ANKLE2, HMOX1, ZNF331,
OBI1, ZNF587, ZNF154, RYR2, TEX14, DECR1, YWHAE, SOX15, RIC3, C5orf34, CEND1, MCPH1, LRRN1, ZNF557, ZNF653, GHR, COG3, ZC3H13, ALG5, PTGR1, CSPP1, MTMR9, CHMP1B, ZNF17, UGGT2,
ACYP2, PTCHD1, ID3, SYT1, MYOF, PCDHGA6, ZNF507, ERVMER34-1, ZNF317, PPP1R12C, ESCO2, FBXO25, MRGPRD, WRN, IGFBP3, CDKN1B, PPP1R37, ZNF112, SERP2, THBS1, FBXO4, ZNF583, SPECC1, MZF1, ZNF615,
COL12A1, ACADVL, ZNF703, GOSR1, ZNF84, ZNF671, LUM, GPATCH1, NSRP1, TTI2, PARVA, NKX3-1, ZNF616, PPIP5K1, SLITRK5, TEFM, ACTBL2, FDX2, DGKH, FTL, EDDM13, GAD1, FOXD4, STXBP2, PCDHGA4,
CHFR, PCLO, PCID2, USP17L7, ZFX, LENG8, CKAP2, OPA3, ANKRD10, HMX2, VSNL1, TIPARP, HOXA6, PCDHGB3, GTF2H1, MSH4, PPP6R1, SMYD4, RBM26, ZIC5, EOMES, ZNF761, EPHA6, DUSP14, EPHA5,
VPS9D1, SLC25A37, RAB17, PRDM2, ZNF211, STC1, ZNF506, ZNF417, P2RX5, DMWD, EDNRB, FOXO1, ANKRD36B, KCNG2, SRD5A1, C8orf48, TSG101, CDCA2, RB1, DROSHA, HPS5, GPR32, PCDHAC2, SCGB2B2, TOX4,
VEPH1, ZNF582, H2BC4, TRPM7, TNK1, CYTH2, ULK2, ZNF268, CCN2, CCDC150, CKAP2L, ZNF561, POLN, EXOSC8, SH2D4A, KAT6A, PNKP, UBAP1L, MCOLN1, ARHGEF1, PCDHGA5, LRIG1, PCDHGB5, B3GALT1, CCDC90B,
ZNF845, CHRNA10, C19orf18, MCOLN3, CPLX2, DEF8, ZNF791, AMOTL2, PCDHGB7, ZBTB35, CRLF3, CDKN2B, KCTD9, NXPH2, H3C7, RICTOR, ZNF418, NPM2, NAA16, ZNF160, THSD1, NAPSA, PMFBP1, H2AC11, NEXN,
ADAM12, ZZEF1, GALNT15, IFT20, NPPB, ZNF426, CYB5D2, QTRT1, ZGLP1, CD101, DIS3, SEMA4D, CCDC18, SMTN, NHLRC3, ZNF765, PCDH8, INO80D, ZNF432, CHRM3, ZDHHC11, TMED7-TICAM2, PHLPP2, ZNF776, CHAMP1,
TACC1, C2CD2, ZNF134, PEAK1, HOXA5, CLN5, GTF2IRD2B, LIG4, SLC16A7, FIZ1, ANKRD18A, PCDHA11, NEFH, ATOSA, VWC2L, DRC3, RABEP1, ZNF419, LDHA, RNF227, STXBP5L, NFAT5, HSPA2, LMO7, METTL16,
CARD8, LGALS8, CHD9, POU4F1, SNORC, SYNRG, EFNB2, PCDHA13, TCF25, CLSTN2, C3orf38, CARD6, VPS53, ISL1, HTATIP2, ZNF350, TRPV1, ZNF654, MLKL, ZNF10, ACTRT3, GGACT, CD1D, TMEM272, BRIX1,
IKZF3, MXD1, CENPS-CORT, RCBTB2, LNX1, ZNF562, MCTP2, SLC16A4, LDHC, KCNRG, TMEM86A, AMOT, ZNF304, ZNF443, ZNF577, ZNF773, ZNF543, THBS4, ARNT2, CENPT, VRK3, FBN1, TMEM220, MYCBP2, H2AC4,
ZNF841, PPP3CA, TP53INP1, ZNF460, CSRP1, CEMIP, CTAGE8, ATP6V1B2, ELOF1, ADAT1, ZNF320, DNM2, GNAT2, ZNF440, SLC38A7, ATPAF2, FEM1C, RDH13, ATG4D, ASB9, JMJD1C, E2F8, RIMS2, ZIM3, UEVLD,
IL17RE, CDADC1, TPP2, FAM13B, ZNF136, SAE1, ZDHHC13, BFSP1, ZZZ3, EXOC3, DCUN1D2, NIPBL, PCDHAC1, ZNF266, ZNF121, PM20D1, VN1R1, NOXO1, FAM111A, ZNF799, XKR6, DOK6, CFAP44, PRMT3, AKAP11,
ALG11

Down-regulated or lower (595):
A4GALT, ABCA5, ABCD2, ABCG1, ABCG2, ACADS, ACSL3, ACSL4, ACSL6, ACY1, ADA, ADAM19, ADAMTS20, ADAMTS3, ADCK2, ADCY1, ADCY5, ADCY9, ADGRB1, AFAP1, AHCY, AKT1, ALDH1B1, ALX4, AMER1,
AMZ2, ANGPT1, ANKS6, ANXA6, APEH, ARFGAP1, ARHGAP22, ARHGEF25, ARID3A, ARL2, ARMC3, ARPIN-AP3S2, ARPP21, ATG10, ATP5F1D, AXIN1, AXIN2, B3GALNT1, B3GAT2, B4GALNT1, B4GALNT4, B4GALT2, BAALC, BAD, BAHCC1,
BCAR3, BCAS4, BCL2, BEND4, BFAR, BIN1, BLOC1S5, BMP3, BMP7, BRSK2, BTBD8, C17orf58, C1QL4, C2CD4A, C8orf34, CABLES2, CACNA1H, CACNB4, CAPN1, CARD10, CBX1, CBX2, CCDC85B, CCDC88C, CCND1,
CCSER1, CD55, CDCA7, CDHR1, CDX2, CENPX, CEP131, CEP20, CHAF1B, CHCHD10, CHST13, CHTF18, CIRBP, CLDN4, COL18A1, COL2A1, COL5A1, COL9A3, COLEC12, CORO7-PAM16, CPNE1, CPSF4, CUTC, CYBC1, CYP51A1,
D2HGDH, DAAM2, DBN1, DCLK3, DCTPP1, DCXR, DEPTOR, DHCR7, DIRAS1, DLX1, DLX6, DNAH11, DNAJA3, DNMT3B, DPH6, DUSP13A, DUSP22, E2F1, EARS2, EBF1, ECI1, EDARADD, EDEM2, EEF1D, EEF2KMT,
EGLN3, EHMT2, EIF2S2, ELFN1, ELFN2, ELMO2, EMILIN3, ENGASE, ENTPD6, EPB41L1, ERN1, ETV4, F2R, F8A1, FADS2, FAH, FAM163B, FAM78A, FASN, FBXL19, FBXO44, FDPS, FDXR, FEZF1, FGD3,
FGF13, FKBP10, FKBP8, FLYWCH1, FLYWCH2, FMNL3, FOXA2, FOXK2, FREM1, FRRS1, FSCN1, FUOM, GAA, GABRD, GALNT12, GALNT18, GALP, GAMT, GBX1, GDF7, GDPD1, GHDC, GK, GMPR, GNG2,
GPR153, GPR173, GPRIN3, GPS1, GPSM1, GRAP, GRK3, GSC, GSTA4, HAPLN3, HAUS4, HCRT, HDAC11, HDAC6, HDDC3, HELZ2, HES6, HHEX, HLA-DOA, HLA-DRB5, HMGA1, HOMEZ, HOXB13, HOXB9, HOXC11,
HSPA12A, HTR3A, IAH1, IARS1, IBTK, ICAM4, IDH2, IDI1, IFT140, IGFBP2, IL12A, IL17RD, IL18, IL18R1, IMMP2L, INPP5F, INSIG1, INSYN1, IRF2BPL, IRX3, ITPRIPL2, JAG2, JCAD, KAT8, KCNB2,
KCNG1, KCNJ8, KCNQ2, KDM1B, KIAA0930, KIF21B, KIF26A, KLF13, KLHL14, KNOP1, KREMEN1, L3MBTL3, LDLR, LGR5, LITAF, LOC102724560, LPAR1, LRATD2, LRP10, LRP8, LRRC20, LRRC3, LRRC45, LRRIQ3, LRRN3,
LSM14B, LSM2, LSM4, LY6E, LZTS2, MAGED4, MAGEH1, MAML3, MAP7D2, MAPK12, MAPK3, MARCHF9, MARCKS, MATN4, MCRIP2, MCU, MEOX1, MERTK, METTL27, METTL3, MEX3B, MEX3D, MICAL2, MID1IP1, MIMS2,
MMAB, MMD, MNX1, MOV10, MPG, MPPED2, MRAP2, MRGBP, MRPL30, MRPS34, MSMO1, MTMR4, MVD, MXRA7, MYC, MYCL, MYEOV, MYOM2, NAA20, NARS1, NCOA3, NCS1, NDNF, NDRG3, NDUFAB1,
NEK6, NELFB, NES, NFATC4, NFS1, NHERF2, NHSL1, NIBAN1, NIPSNAP1, NIPSNAP2, NKX2-8, NKX3-2, NLRX1, NME4, NOTCH3, NPAS2, NPM1, NPM3, NPTX1, NQO2, NR2C2AP, NSG1, NSMCE1, NT5C, NTHL1,
NYNRIN, OBSL1, OGFR, OGFRL1, OLFML2B, OLIG2, OPN4, OSBPL5, OTC, OTUB2, OTULINL, OXA1L, OXLD1, P3H3, P3H4, PACSIN3, PALD1, PAM16, PAOX, PAPSS2, PAQR4, PBX2, PCOLCE, PCYOX1L, PCYT2,
PDE10A, PDE4B, PDLIM1, PEX11A, PFKP, PGGHG, PGK1, PHACTR1, PHACTR3, PHC1, PHF20, PHOSPHO1, PHYH, PIGV, PIK3AP1, PIK3C2B, PKDCC, PKMYT1, PLA2G7, PLAC1, PLCD3, PLCH1, PLEKHG1, PNMA2, PNPLA3,
POLR3E, POLR3K, POLRMT, POPDC3, PPDPF, PPP1R14A, PPP1R14C, PPP1R1A, PPP1R26, PPP1R9B, PPP4R4, PRDM13, PRDM8, PRELID3B, PRKCH, PRNP, PRPS2, PRR13, PRR15, PRR5, PRRX2, PRSS12, PSTPIP2, PTER, PTMA,
PTPDC1, PTPRF, PTPRU, PUDP, PWWP2B, PWWP3A, PYCR1, QPRT, RAB11FIP3, RAB2B, RAB40B, RAPGEF4, RARB, RASSF2, RBM24, REEP6, RHBDF2, RHOT2, RIMS4, RMI2, RND2, RNF144A, RNF187, RNLS, RNPEP,
ROGDI, ROMO1, RPL18A, RPL21, RPL27, RPL36A, RPL38, RPLP2, RPP25, RPRM, RPS12, RPS15A, RPS18, RPS21, RPS3A, RPS4X, RPS6KL1, RPUSD3, RSAD1, RUNX2, S1PR1, SALL2, SAMD13, SARDH, SBNO2,
SCD, SCML1, SCNN1D, SCUBE1, SDC1, SDC3, SELENBP1, SELENON, SEMA4B, SEPTIN9, SGPP1, SGPP2, SGSH, SH2B2, SH2D5, SH3PXD2B, SHC3, SHISA2, SHOX2, SLC22A31, SLC25A1, SLC25A10, SLC25A37, SLC25A6, SLC26A6,
SLC29A2, SLC2A4RG, SLC2A6, SLC30A10, SLC35D3, SLC39A11, SLC66A3, SLCO4A1, SLX1B, SMARCD2, SMIM3, SMURF2, SNCA, SNCG, SNTA1, SNX10, SNX21, SNX33, SOWAHC, SP8, SPRED1, SPRY1, SPTSSA, SQLE, SRD5A3,
SREBF1, SRSF12, SSH3, SSTR5, STARD4, STAT4, STK11, STMN3, STUB1, STX2, SUCLG2, SULF2, SULT1C4, SUPT3H, SWT1, SYDE1, SYNGR2, SYT7, SYTL4, TARBP1, TBC1D10B, TBC1D16, TBCD, TBL3, TBXT,
TCF7L1, TCFL5, TELO2, TENM1, TERT, TFAP4, THRA, TIMP1, TLE6, TM2D3, TMC6, TMEM132A, TMEM135, TMEM14C, TMEM161A, TMEM164, TMEM171, TMEM177, TMEM179, TMEM229A, TMEM259, TMEM37, TMEM65, TMEM87B, TMT1A,
TP53I11, TRABD2B, TRAF7, TRAP1, TRIB1, TRIB3, TRIM6-TRIM34, TRIM65, TRIM8, TRMT2B, TSPAN12, TSPAN18, TUBB2B, TUBG1, TUFM, UBE2I, UBL4A, UFL1, UNC93B1, UQCR11, UQCRC2, VANGL2, VCAM1, VDAC2, VGLL3,
VHL, VIM, VKORC1, WIPI1, WNT3, XPO6, XYLT2, YDJC, ZBTB16, ZFP64, ZFP90, ZMYND19, ZNF248, ZNF337, ZNF354C, ZNF488, ZNF598, ZNF711, ZNF730, ZNF775
